Organism: Homo sapiens
Source: Enrichr library Sciplex Drug Perturbation Signatures 2025
Set type: genes differentially expressed after treatment with a drug or compound
Resource: https://jaspar.elixir.no/

Up-regulated or higher (500):
TOP2B, MAP2K3, ATG9A, AKR1C2, PEBP1, CPEB2, PITPNC1, MLF2, PTPRK, EIF5B, AFTPH, SMOX, DCLK2, TASOR2, GALNT1, C5, ZC3H4, DUSP4, GDI2, STK4, RPS6KB1, TPD52, ATF6, NFYC, SMC6,
WASHC4, ATP2A2, WDR59, RABL3, ARHGAP18, KLHL5, MIB1, TYW1B, DHCR7, DNAJC5, CSNK2A2, ALDH1A1, CDC73, GGA2, TOB1, SLC7A6OS, MLH3, PAWR, MARCHF5, UGDH, CPT1A, VMP1, SCD, XPO6, ERGIC1,
SETX, DYNC1LI1, CCAR1, ZZZ3, RRP12, TNFSF15, SRPK1, PDE3A, UBE2G1, PPP2R5E, MBNL1, M6PR, SLA2, IGSF1, SGCD, LBR, HUWE1, ACTN4, NEBL, DHX9, PLAA, CYP1B1, HMGCS1, SQLE, TAGLN2,
H3-3B, RANBP10, MPZL1, OSBPL3, RRBP1, IGFBP4, SYNE2, GAPVD1, TPR, S100A10, RPL37A, PPP4R3B, AREG, AOPEP, RBM25, PYGB, SETBP1, SGO2, MACF1, EXOC6B, PKM, JAK1, PHACTR2, AFG2A, HEATR5A,
KIF21A, CAPRIN1, WDR20, RNF10, DPYD, NAPEPLD, DDX1, USP34, SUPT4H1, AVPI1, SPATS2L, NCKAP1, ALDH3B1, UBE2O, SYT1, FILIP1, ADAM9, UHRF2, GPRC5A, UPF2, RORA, TRPC4AP, CLTB, FARS2, PRCP,
RAN, ZNRF1, CUL3, SMIM44, PUS7, PCDH9, ATP8B1, CEACAM6, NIBAN2, SEMA3C, LRP10, ZNF407, SUMF1, UCK2, S100PBP, CLIC1, TJP1, NAA25, SLC27A5, ZNF618, PSMA7, IGF2BP3, COPA, ABL1, POLR1A,
TBL1XR1, FAM120A, ROCK2, PSMD5, COL5A2, MAP4K3, EGFR, UQCC1, AKR1C3, CPLANE1, CHD3, SERPINH1, OSBPL8, ENTR1, H1-3, TLN1, BDP1, LATS1, SNX13, TPM3, TRIP12, BFAR, KATNBL1, FUCA2, GLS2,
MYO1B, HMGXB4, MRPL12, ANXA1, NUP155, SUPT6H, ARHGAP17, NCAPG2, RTN4, NEIL3, GPR39, ZNF367, ARPC2, DTX2, PNKP, EPB41L4A, ECE1, CLU, PHKB, KDM5A, NUCKS1, SEC23IP, ZNF217, ZMYND11, AFAP1,
ZKSCAN1, PLCE1, RASAL2, RNF170, SMARCB1, NUP43, SIPA1L3, BRIP1, PPP2R1A, DSCAM, MUC13, AKR1B10, DCTN2, PCED1B, GRAMD1B, FAT1, SLC25A21, GART, PLCXD3, TOM1L1, BPTF, IGF2BP1, HIF1A, CNTN1, RAD21,
AKR1B1, PIGC, ZMAT4, AKAP12, URI1, STK38L, CCND1, HSP90AA1, CALM1, NOL11, DNAJA1, RPS21, ARRB1, MIA3, MYOF, RILPL2, ELOVL1, UBB, RSL1D1, PHF14, TOR1AIP2, DCBLD2, DEK, ZNF235, WWOX,
MBD4, CCND3, PCYOX1, HMOX1, ASCC2, GCLC, SLK, NUP160, GCNT2, EIF4EBP2, PLOD2, TSPAN15, NEDD9, CCDC117, PRAG1, USP13, UTP20, ZBTB38, SLC35B4, ZC3HAV1, ARHGAP24, PMEPA1, CHFR, TFPI2, TONSL,
SLIT3, MYO5C, ATOX1, TRIM37, ANXA2, SDHA, APRT, ANKRD11, CLOCK, CACNA2D1, RGS20, TNPO1, GPX2, SLC35F5, ESYT2, RAB2A, SLC4A2, ADGRG6, RRP36, S100A6, VCP, VEZF1, GAB2, RAD23B, OSGIN2,
ZFP36L2, PTMS, VCL, TPI1, SREBF2, FDPS, HNRNPK, CACNB2, PLCB4, PTP4A2, KDELR1, SWAP70, ABTB3, SFI1, PFN1, TSR1, TRAM1, UBR4, MCRS1, AKAP11, ANKRD50, ELP4, PTGES2, NARS2, SUMF2,
PLIN3, CAPN2, GAPDH, SPTBN2, ITM2B, DOCK5, SKAP2, RAB10, RNF145, BBX, CUEDC1, SLC38A10, AGO2, AKIRIN1, GRB2, ABCG2, TGFB2, RBMS1, HSPH1, AHNAK2, NUP62, STX8, PCSK5, GCLM, ERC1,
NCOR1, IL6ST, NEDD4, MAP2K4, FARSA, OSGIN1, CREBBP, NDRG3, TNFAIP8, ITFG1, AHCYL1, ZCCHC7, FAM161A, KRT8, PSMD12, EEF2, RAB11A, KIF3B, MAN2A1, KPNB1, NETO2, SLC38A1, MAP4K5, KIF3C, ANKRD28,
DICER1, PRG2, SAMD4B, CLINT1, TRIP4, ITGAV, TMTC2, B4GALT4, UTRN, MRPL41, KTN1, MAML2, STK32B, DENR, GATAD2A, TMBIM6, TIMD4, ALDH3A1, ITPA, MRNIP, UBTF, PPIL2, RBSN, KANK1, GDE1,
ACACA, ZDHHC9, UNKL, MECP2, TACC1, THAP4, PRKCI, WNK1, MALT1, CBX5, POLN, BMPR2, USO1, ABL2, FUBP1, ACER3, LMBRD2, MPHOSPH9, SERPINA2, VPS72, SEC23A, SPINT2, CEP55, BRCA1, SEPTIN6,
ARF3, RPAP3, AAK1, PDS5A, CKAP4, FUS, GPC6, NCK2, PDE4B, PTMA, NINL, NLN, KLF7, ILF3, HOMER2, GSPT1, PRKCE, SMYD3, LYN, PTPRJ, CDYL, GAN, RDH11, DOCK10, POLK,
BCLAF1, TBC1D4, KAT6A, WDPCP, PDGFD, TEAD1, GLYR1, PTGS2, UBL4A, COX4I1, MUSK, ITPRID2, ANKLE2, IQGAP1, UBL3, FLNB, RYK, PDE7A, NIPA1, SEC62, RNF38, PSME4, COL18A1, GPATCH2, SEC61A1,
STAT3, JMJD1C, TNPO3, STAU1, CPLX2, AFF1, TBX18, LDHA, ARHGAP29, GSR, AKR1C1, GMCL1, YWHAZ, COX6B1, AKAP13, VDAC2, P4HB, YES1, ZDHHC14, CHCHD2, MFSD12, MAP4K4, TET3, EREG, DNAJC13

Down-regulated or lower (500):
ITGB4, DCAF5, LUC7L, PBX1, WDFY1, NEMF, UGGT1, ZSWIM5, DNAJB14, RPS8, CATSPERB, TRAPPC12, SLC25A2, THRB, ATE1, FN1, RASA2, BICC1, CST3, DIS3L2, ZFAND3, HSP90B1, DARS1, ABHD18, STAU2,
COMT, RUSC2, OGA, BCAS3, HGD, AXL, NFX1, COG5, ILKAP, P4HA1, DENND4C, FKTN, EIF2S3, ECPAS, PACS1, PLEKHH2, SLC23A1, SMC4, ITGB3BP, ARHGEF3, DHRS3, FUT8, EXT1, ADD3, LONP2,
SCAF8, RNF149, AGAP1, SLC22A3, PRKAR2A, PAPPA, ANP32A, HNRNPUL1, SHLD2, PSD3, RABGAP1, FGB, KRT7, YWHAQ, MUC5B, TNRC6B, SPNS1, MRE11, PPHLN1, NFAT5, ADNP, DNAAF9, ATXN2, TNRC6A, EPN2,
RPRD2, HGSNAT, MUC5AC, LCLAT1, PPARG, MDM2, SOAT1, WWC1, NUSAP1, CREB3L2, OS9, KANSL1, PDXK, STK24, DNAJC11, APBB2, RAI14, RACK1, IGF1R, SNX29, NHS, BTG1, AUTS2, GDNF, ABCC3,
SRGAP1, CHLSN, NOP58, EHBP1, PRKD2, RBM20, LPGAT1, TOP3A, TAOK3, FOXP1, GGNBP2, GCN1, SEPTIN9, NTRK3, SMG1, FYCO1, NSFL1C, MEGF8, KIAA0319, YWHAE, RBM39, SETDB1, ZEB1, PARD3, CENPK,
MYO9A, ALKBH5, TCF25, PM20D1, PIP4K2A, NOSIP, CLYBL, KANSL3, CUX1, INF2, CCDC57, DOCK1, AGR2, FGL1, EYA4, TM4SF1, CELF1, PICALM, DNM2, AFDN, RAPGEF2, RPS6KC1, KDELR2, RREB1, NSMCE2,
SLC41A2, RBFOX3, CYP24A1, SPAG9, TBC1D8, RPS29, PLEKHA7, RAB14, PECR, COMMD1, LARP1B, GMPS, TANC1, BRAF, MPRIP, HECTD1, RABEP1, RPS17, ASPM, TM9SF3, DHDDS, EVA1C, TANC2, CP, SYMPK,
MRPS25, ABCC1, PDE10A, TRAF3, TMOD3, SFXN5, RAB1A, EEF1D, NUDCD3, XPO1, ZMYM5, PLCH1, ARFGEF2, CNTNAP3B, ARFGEF1, UBA2, PHF20, NDUFAF6, ROBO1, DIP2B, VEZT, TMEM135, CD81, BRD4, RHPN2,
RNF43, SUPT16H, PRPF8, SENP6, SLC9A7, TP53, SCAMP2, FAF1, CAMKMT, PRKCA, RNF19A, CDC27, PRMT3, BLM, FHIT, HJURP, SRBD1, STRN3, MED13L, GTF2IRD1, ASH1L, NCKAP5, EFTUD2, TTC19, SEC24B,
CEP89, MTFR1, NAA35, EFNA5, ARHGAP21, TMEM87A, ZNF516, LIMD1, TRA2A, SERINC5, TTC7A, RALY, NFATC2IP, DIPK1A, SSH2, NF1, CLASP1, TSPAN14, PLEC, NMT1, NR4A1, MGST1, DPP8, RFX7, TIMP2,
RHOBTB1, DNM1, LTBP1, RC3H2, WWP2, AK1, SLC12A2, DERA, FANCI, HSPA5, TOP2A, RPS11, PTPRA, EPHX1, FAR1, MYO10, TPM4, SMG6, ZNF652, NCOR2, ABCC4, ZNF148, ZFAND6, GRAMD1A, WRN,
ASPH, RAB7A, DPY19L1, XYLT2, ATF7IP2, ST3GAL3, TOGARAM1, NRF1, OSBPL1A, COL4A5, EDEM2, SIDT1, GNB1, RBFOX2, FOXK1, TALDO1, SETD5, PTPRM, EPS15, MB21D2, PTPN3, ACSL3, BABAM2, SHANK2, PDE7B,
LRPPRC, GLIS3, RPS19, ETNK1, UBE2R2, LRRC58, KAT6B, ARHGAP5, EIF4G2, PCNX4, ARHGAP26, RPL11, NFIA, MLEC, ENOSF1, RPL15, PPIA, RPLP2, FNDC3A, MORF4L2, CTBP2, TRAPPC9, ANP32B, SLC38A9, LIMCH1,
VPS29, TAOK1, EPB41L1, HDLBP, MLLT3, NSUN4, PTPN4, SNX25, FAF2, PHACTR4, RNGTT, TAF2, DAPK1, PTGR1, PAFAH1B1, CD63, PDIA4, NPLOC4, IER5L, FBXO9, MCU, ADAM10, ACTN1, NVL, SCARB1,
PRSS3, CDR2, PDE4D, GTF2F2, MARK3, RPS12, TP63, AKAP10, FGD6, PDXDC1, CACNA1D, ADGRV1, TPM1, ZNF207, MLPH, ASAP1, IMMP2L, SERINC1, GBE1, NBAS, WDR47, STK39, BMPR1B, PHLDB3, PLS1,
FBXO17, VWA8, KYNU, NSD1, RANBP17, ERBIN, OLA1, EML4, PTK2, MTUS1, GRIN2D, DGKD, CHCHD10, LIMS1, HNRNPC, FBXL17, CYBA, LRSAM1, LAMB1, SFTPA2, BAZ1A, RPS16, CLSTN1, TBC1D5, THSD4,
BCAS1, HLTF, MTCH2, PPP1R9A, DGKG, SLC39A11, CRK, UBE2D2, EIF3A, MGA, NPAS2, PTPRF, RPS3, SPTBN1, UST, TUBA1B, MYLK, PLEKHA6, RBM33, ATP1B3, DNAJC1, FAM107B, ZDHHC17, CSTPP1, TSG101,
MAGI3, TTI1, BMPR1A, WDR26, DLG5, DHX32, ACAP2, UBE2H, BAZ2B, PDE8A, ZNF280D, SERBP1, DDX56, PLA2G4A, ZBTB20, RNF213, PIR, FTL, RHOT1, PPP3CA, LHPP, ZMYM2, SPECC1, PAPSS2, SMAD3,
EPS8, MAP2K5, UBE2K, FASTKD4, COX7C, TCP11L1, LMAN2, MAP7, BNIP2, FLNA, IFT43, FAM13B, ANKS1A, NUFIP2, TFPI, PRC1, SUCO, TMCC1, RPL19, LMTK2, MAVS, LRBA, KCMF1, GPCPD1, CENPF,
FBXL18, MTHFD1, SLC2A3, MPG, NCOA3, CEP290, CYRIB, WAC, RAB27B, QRICH1, TNRC18, MLLT10, PPP6R2, SMARCA2, SLC49A4, ERCC6L2, RBPMS, WDR72, ITGA3, RB1, CA12, GLIS2, PAN3, FGA, PDIA3

Gene list: A549 AZ 960 10NM 24H
